# CRCGN010_HEPG2_24H:G15

Organism: Homo sapiens
Source: Harmonizome dataset Carcinogenome Chemical Perturbation Carcinogenicity Signatures
Set type: small molecule perturbation
Association: gene-small molecule perturbation associations by differential expression of gene following small molecule perturbation
Measurement: gene expression by L1000 assay

withaferin-a 5.0 um perturbation at 24 h in HEPG2 (Carcinogenome)

Increased expression (1000):
FOSL1, BZW2, HMOX1, ANKRD10, NR1H2, H2BC12, DDIT4, BAG3, EDN1, GADD45A, PPARG, GADD45B, TIPARP, ABHD4, ARL4C, PPP1R13B, ZFP36, CDPF1, UBE2L6, MSRA, FOS, LYN, FUT1, TXNRD1, SHB,
RELB, IFNAR1, TRAPPC6A, NMU, NOTCH1, KLHL21, GHR, HTRA1, TES, HSPA1A, RNMT, EGR1, ATP11B, TENT4A, TRIB1, HSPA6, H2BC21, DNAJB1, CEBPD, LCN2, CAPN1, BAD, HEBP1, CTSD, FRS2,
CNPY3, TERF2IP, BAMBI, HSPA1B, HSPB1, TSC22D3, IL1B, GFOD1, MEST, FOXO3, PTPRK, ICAM5, RRS1, TBPL1, PPP1R15A, SH3BP5, YPEL5, PMAIP1, ZNF34, ABHD6, TESK1, CIAO3, SOCS2, MUC1, SOX2,
PDLIM1, FZD1, GFPT1, ARC, MEAK7, PTK2, PRPF38B, TSPYL2, ANKRD12, STK10, ARMCX5-GPRASP2, FAIM, KITLG, NR3C1, MCOLN1, HIC1, TUFT1, PIK3CA, DHDDS, EPB41L4A, DNAJB2, DNAJB4, PTMS, DHRS3, CNGA1,
NTRK1, PRAF2, SNAI1, ATF3, ID2, EVL, PRR15L, UBQLN2, JMJD6, TAS2R10, SPSB1, NUP58, MAGIX, HAT1, CAMSAP2, TXNL4B, CARMIL1, ITFG1, HABP2, BLCAP, PRKCQ, MEIS2, DIPK1A, BRSK2, EPN2,
RAB21, LIN37, BACE2, IKBKE, MAMLD1, BBC3, VASP, MAP7, GPR176, MBNL2, MMAB, ZNF557, CAB39L, CYB561, CYCS, GATA6, CHN1, RAI14, PLA2G2F, PAGE1, MTHFD2, CEP57, ADAMTS8, PLEKHH3, PRKAG2,
RBFOX2, ETS1, MLLT11, TEF, MSX2, SUPV3L1, RTL8A, GBX2, PLA2G4A, ZBTB3, NNAT, CAMTA1, FOXL1, FAABTP, TNFRSF10D, CABP2, GPR87, IQGAP1, BFSP1, SPIB, RFNG, DOCK5, PRDM9, ADGRG1, MS4A2,
PSENEN, GNAI1, GRIN2A, ALAS1, FFAR3, VGLL1, AIPL1, FCRLB, RND1, HOXA2, SLC6A9, CYSLTR1, LBX1, DUSP2, TEX10, ETV2, BPHL, SRD5A1, UCP1, CD9, ATP1B4, H2BC9, MOK, ST3GAL5, DCX,
PMM2, BTG1, TUBB6, NEUROG2, ABLIM3, MYLIP, CIRSR, HERPUD1, TAF13, CDK5R1, COLEC10, LRRK1, KCTD5, SMIM40, FBXL12, IER5, PLGLB2, NHERF2, RIPK4, CTNNAL1, KDM5A, JUN, RNF115, TCEA2, DGKB,
PSMB10, ZNF250, CTNND1, OLR1, APOBR, FEZF2, H2BC3, LMX1B, PTK2B, PTCD2, CHAC1, SLC16A2, GABRA3, ATG12, DPF1, TTC21B, EN1, CD200R1, CENPQ, SLC9A3, AXL, TRPM2, SREK1IP1, SLC1A7, H2BC17,
LILRA4, HINFP, TAS2R9, RBKS, FOXD1, HPCA, WNT7B, KIAA0408, FOXC2, HOXB8, FOSB, ZNF696, PHACTR1, ADRA1B, MAPK10, GNAO1, OSBPL1A, PKD2L2, VSX1, GPR162, COL19A1, RBM8A, RNF103-CHMP3, PCDHGA11, H2BC4,
RTN2, CRX, IL3RA, GALR2, MYOF, IFRD1, ADRB2, TBX5, ETV3, NME8, LRTM1, RAB43, DLK2, AKAP5, OTUD7B, CACNA2D1, LRAT, MAFF, SPRYD7, CDX4, LPA, EXT1, NALF1, HSPH1, FRRS1L,
PTPN14, SNX7, ACVR2A, NVL, KDM6B, TP53BP2, PLEKHA2, HERC6, OCLN, RDH16, TBXA2R, NHLH1, ZSCAN9, CBX4, CPSF4, TBC1D15, MYH15, PTPN21, FGF12, UNC13A, F8, CACNA1F, NPAS1, PEA15, TLR3,
SOX15, GDAP2, BEST2, MOSPD1, GPR50, LPAR2, OMP, CNTN5, DPYSL3, PRMT8, DUSP11, CASS4, TRIM46, BRD2, ZNG1A, ERC2, RYR2, SIGLEC6, CDKL3, VENTX, RASAL2, KIAA0513, MACO1, FGF23, AANAT,
EPX, GPER1, HTR3B, CYP4B1, CHD6, TMEM212, MC3R, ALKBH1, NHLH2, JPH3, SNAPC2, BLNK, BDKRB1, GHRH, LRP12, CINP, NIPSNAP3B, SPAG8, LRRC49, GNAT1, PI4K2A, PXDC1, OPCML, FABP2, EFNA3,
TEX14, GMNN, PHF1, TULP3, CEMP1, ZNF362, ANKS1B, FBXW10B, PRRG4, JHY, PDE6C, CSDC2, FCN2, ANP32D, PAQR5, ADAMTS13, MOCS1, MORN1, TRPC6, CCL2, ALDH1A3, STYK1, GPR25, GSC2, NEU2,
EPN3, CCNJL, BARX1, TRNAU1AP, TNR, FOXB1, MAP3K14, DNASE1L3, H1-5, CDKL1, NMRK1, KIF26B, KCNA1, FICD, MXI1, FGF8, DCC, CLDN14, USP53, DRD1, CHRNE, MCUR1, CASR, MYBPH, EPHB2,
GPATCH2L, CDH8, CERT1, TULP1, ST7L, NCAN, HSF1, LOC128125814, KRT86, LHX6, EFNA2, HTR1A, GATA2, MKRN3, NXPH3, DNAI4, NTN1, DRC8, PLPPR1, HPCAL4, OPRD1, FRMPD4, PPP2R5E, CYP39A1, RUSC2,
MAP3K13, KLRC3, PDE7B, RMC1, STMN4, LARP6, POU6F2, TMEM40, GNLY, ROBO3, ZIC3, EHD2, SCN3B, RIPK1, AMN, ASCL2, NCOA3, TBC1D30, B3GALT2, GLRA1, CORO1A, H2BC15, BRINP3, KDM3A, EMP1,
PPP1R2C, TACR3, PLPP6, NMBR, CLTB, FOXD3, GUCA1ANB-GUCA1A, HTR5A, GRIK4, SMIM29, MYL7, ADGB, PRSS16, UST, SNAI2, SLITRK2, AKR1C4, GRM5, GJA9, TRIM3, FEM1C, GRM8, ZBTB7C, NECAP1, CNPY3-GNMT,
CHST4, MEF2C, ADRB1, KLHL1, ALOXE3, GNAT2, TCF21, SAMD14, GPRASP1, PLAUR, GLRA3, ADGRB3, PAIP2B, TNFRSF11A, CCDC82, HIVEP2, TEX13A, HCRTR1, CLCN4, TH, GABARAPL1, CLEC5A, EGLN3, TNFRSF12A, STX3,
ELAVL4, L1CAM, HPSE, AP4E1, PNRC1, REM1, ACE, AMELY, NTN3, IL11, NKX6-1, FSCN2, DLX2, GPR45, POU4F3, TP73, ANXA2, ZNF395, CCDC144A, MECP2, CPLX3, UFC1, CCL1, BSN, DNAJC17,
LRRTM2, SSTR1, OR2J2, DTX2, COTL1, NPHP1, CALHM2, WDR47, BCAS2, SPI1, IMPG1, MTMR1, POFUT2, PLS1, MAP1LC3B, ZNF234, RAB40A, SEC14L4, GUCY1A2, PTPRR, SLC27A3, ADM, P3H2, NFKBIA, CCNT1,
ANGPTL3, IL5RA, ANKRD6, TMEM160, SNCG, SORCS3, OSTF1, ZNF225, MAFK, TAF4B, XCL1, PCDHA2, UTS2, SPATA17, RXFP3, HCN4, LOXL2, WNT8B, PITX3, BCO1, AMIGO2, OSER1, PTPN4, IFNA5, PTPRS,
DUSP8, DENND2A, ZNF154, POU3F4, QPCTL, KLRC4, EXO5, SLC25A30, SLC17A4, ACOXL, HOXD12, NMUR1, NUCB2, NIPAL3, COBLL1, SKIL, STX5, KCNG1, LGALS12, TMEM223, NDUFAF5, DNAJC28, SAMD4B, STARD8, KCNH1,
TBX19, EZR, TSPAN2, RFPL1, GTF2F2, DSE, WRNIP1, PDE1B, ZXDB, PPARD, ZFPL1, GSTA3, ATP2B3, NTF3, NAB2, CSNK1G1, CAV1, KCNC4, RALA, IL37, FSTL4, CAPN11, PTTG2, CD72, RAD51B,
GEMIN8, MYBL1, PDE6H, CAVIN1, PFKFB3, PRAMEF10, CACNA1C, ZNF674, TCF15, KL, IL10RA, TCEANC2, MRPS18C, TLL1, RAD21L1, OR3A2, DIO3, ACTL6B, GUCY2F, PURG, TP53, GPR85, BICD1, ANXA1, GSTA1,
ZFR2, RPS6KA5, ALX3, CDK3, TAF2, CCKAR, DRD3, RAB27B, ARHGAP28, ULBP1, PRDM8, MBTD1, MORC3, H2BC6, ESR2, TRPC5, FMNL3, CRABP1, CLIC2, MLNR, TIMM22, CHD1, HES2, TIGD6, NPBWR2,
XCR1, ADRA1A, HDAC5, NPDC1, ZNF407, SEMA3E, CILK1, FBXO40, LTB, ARHGAP22, GCNT4, CHRNB4, PDLIM7, FMNL1, DNAAF8, GNAL, SLC25A21, BRINP1, JUND, AGAP2, STMN3, ZNF157, POU1F1, SCN8A, IER3,
RGS9BP, PTPN1, EGR4, AP3B2, QTMAN, RBMS2, KIR3DL1, TEP1, FOXD2, PAPSS2, H3-4, MYCL, SRD5A2, KCNAB1, GPC5, EXOC6B, UBE2W, GLT8D2, TMEM45A, ELAC1, H1-1, DCAF4, KCNH4, ADORA2B, ETV6,
FSHB, NDEL1, ZNF749, HAND2, MAPRE3, BMP5, CAV2, SSTR5, BHMT, NR1D2, CGB8, PHAF1, LINC02854, GPR6, CHRNA10, BCL2L11, RPS6KA6, KLF8, INSRR, ZNF532, IQSEC3, TMSB10, NKX2-8, RGS16, PPP1R13L,
PAX4, CABP5, RNF17, TFAP2A, ST14, PCDHA3, RIT2, SPACA1, TMEM156, PITX2, H2BC5, KCNK10, IL1R1, SACK1E, NKRF, CITED2, INA, WASHC5, AGBL3, OR2B2, RALYL, PF4V1, ZNF148, LCOR, SNX15,
EMC10, CCR3, ONECUT1, RAMP2, HSFX2, ACVRL1, ASXL3, SOX14, ZNF442, PARVA, KIAA1614, OLFML3, RPRM, AGO3, SMAD6, AP3S1, CDC25A, CAMKV, SEPTIN5, ZNF81, GPRIN1, TANC2, CCRL2, SLC12A3, FGF18,
KIAA0319, SIRT1, SERPINH1, PROZ, CACNA1E, ZNF365, ZNF75D, PERP, GNG3, SPATA6L, SEMA7A, LPXN, OR7C1, EML1, INSL6, BET1L, CALB2, ELL, PPFIA2, OLFML1, KCNB2, MAPK11, KCNA4, LDAF1, MROH9,
TRPC4, SFTPB, TBCC, KCNS3, SP140, CA4, DNAJB5, MYO16, FETUB, MMP23B, MARK1, P2RX2, RIC3, CSRP1, RGS20, STARD5, SLCO3A1, NT5E, TAS2R4, PPWD1, ARPIN-AP3S2, TLN1, FKBP8, HPSE2, SLC22A2,
GPR39, KRT9, ZNF215, JCAD, ZBTB43, KDR, PAPOLB, AQP8, SRGAP2, CLIP3, IL9, MICB, UPP1, CHST1, ARMCX4, IRGC, HAO2, GABRD, KANSL1L, SERPINB2, NRXN1, NCS1, KLRB1, F11R, ST8SIA2,
CACNA1B, AKAP6, TLX3, KHDRBS2, ANXA8L1, ABCB9, KCNH6, CRCP, ROM1, NGB, BTC, EYA3, GDI1, SCRN3, RASA3, VRTN, BAIAP2, RND3, HOXA4, FAM234B, VPS50, IFNA8, DNAI2, CACNA1G, RAPGEF1,
CSRNP3, AVEN, AMOTL2, SPEG, SMNDC1, CDH22, TRIM49B, KERA, SLCO1C1, RC3H2, SOWAHC, NFKBIL1, GAP43, GFER, KIRREL1, ABCG1, SPTLC2, BNC1, SLC17A2, USP21, TMEM39B, CCDC121, IGF2BP2, ASIC4, DCAF13,
NOVA2, IMPG2, PPP3R1, CSRP2, DGKE, FGFR2, NR2E3, ZNF804A, SEPTIN4, RELA, CYP26A1, PJA2, MICA, GHSR, LMO1, MAGEL2, SLC15A3, SSX1, WNT1, TEX12, ABCG4, IKZF4, SPICE1, AZIN1, HMX1,
PLK3, PAX3, CDC37L1, EMX1, DENND1B, NEB, HERC4, ZBTB35, FOXL2, SCT, SCRT1, SPIN2A, VN1R1, FRMPD1, KCNJ5, KCNE1, ORC3, HOXA3, FGF5, MAGEB3, PLAAT2, ADAMTS20, ARL15, CDKN2B, YAP1

Decreased expression (555):
PLEKHJ1, RPS4Y1, ETFB, TIMM9, INTS3, NUP85, SKIC2, IARS2, CD320, UBE3C, TARBP1, FASTKD5, PCCB, RPP38, SUV39H1, MRPS2, DSG2, STAMBP, LDHD, THAP11, MELK, CDC20, COG2, SCAND1, PGM1,
NNT, GLOD4, ABCB6, COG4, ADO, PCK2, C2CD5, B4GAT1, CCDC86, SCCPDH, SACM1L, ZNF586, TOP2A, KLHDC2, TCTN1, KEAP1, GALE, CCNA2, STUB1, ELAC2, IDH1, COG7, HEATR1, DDX3Y, BLVRA,
MRPS16, LBR, AKAP8, TRAP1, SLC25A13, ZDHHC6, STAT1, LPGAT1, POLD4, PROS1, PIK3R4, TM9SF3, LRPAP1, GAA, MRPL12, ASCC3, MRPS7, ERBB2, SNX6, HACD3, PDF, CNDP2, PLOD3, PCBD1, TMEM33,
CEBPA, TLCD3A, CDC25B, SLC2A6, HMG20B, CDK1, POLE2, NLRX1, TIMM13, CRYZ, CDK6, RPIA, GTF3C1, NISCH, ABCF3, MRPL46, CASP3, ZNF318, KIF14, RUVBL1, G3BP1, PUF60, CARM1, DCK, ADAM10,
STK25, SAMM50, PPP2R3C, TLE1, HSD17B11, SMARCA4, PIP4K2B, TMX1, METTL9, MTG1, CBR1, TEX264, XPO6, PFAS, URB2, CASC3, XPNPEP1, TSNAX, NIT1, GET1, CHMP6, TRAPPC3, ENTPD6, MACF1, PARP1,
DAG1, CLUH, RRP12, SLC35F2, RTCB, RIOX1, MVP, AKR7A2, ZNF443, PGAM4, DHX30, PHKB, IDE, TCTA, TFDP1, EDC4, PRKCD, AGL, CD58, MYLK, MAPK13, ZBED1, NRIP1, CGRRF1, ADGRE5,
LRRC41, ELP5, ANXA7, NELFB, URGCP, GEMIN4, KDM5D, FKBP3, CHERP, TMEM50A, NIPSNAP1, ZNF672, ALG6, ENDOG, PAXIP1, ABCE1, USP6NL, BTBD3, NAE1, AFG3L2, FAM216A, PLIN3, COQ9, GEMIN6, TRAPPC12,
ERO1A, MAGED1, MMS19, SLC30A9, DDX19A, MLEC, ELAVL1, MSL1, SPG7, AIMP2, SPTAN1, NUP62, DOLK, BLMH, ADI1, KIF2C, TMEM115, CCT7, HSD17B10, TRAPPC4, NFS1, CLTC, TUFM, BUD23, ACADVL,
RBM6, RTRAF, TUBG1, SLC5A6, DARS2, IGHMBP2, PMPCA, PCM1, LRIG1, ASF1B, TMEM185B, MRPL19, POLDIP2, VPS4A, ZNF282, PHB1, MAD2L1, EIF1AY, USP22, GEMIN2, HEATR3, ZDHHC24, GNAS, GTPBP6, SEC16A,
DDB2, AKAP11, DYNLRB1, MCM10, TWF2, MRPL23, PIH1D1, FIS1, GDE1, NAP1L4, LARS2, GTF2E1, TMEM177, HOOK2, BOLA2B, CHST2, LIPT1, PKIG, ACOD1, RAB4A, POLR2I, CST3, PSME1, PRCP, PARN,
GNPAT, ACTMAP, SLC61A1, ECSIT, MICALL1, CHMP4B, LYRM2, TTI1, NDUFB3, COA3, STOML2, DHRS11, MED24, LGR5, MUL1, UBA3, SLC25A11, POP5, MRM3, CKAP5, PSME2, CTDSP1, RFWD3, DNMT1, PDCD6IP,
CCNB2, MEPCE, FHOD1, ALDH18A1, DNM1L, ITPA, KLHL9, CDKN3, NDUFA3, PRMT3, PRPSAP1, PDIA5, KANSL1, AURKA, UQCR10, UTP20, GSTK1, ZNF32, NEK4, DCTD, MTCH2, METTL13, DMAC2L, TIMM17B, APEH,
TCERG1, EMC6, ERAL1, SKIC8, FBXL4, ERLIN1, DCPH1, ANAPC1, TXLNA, MRPL34, FARSA, CNPY2, ENOSF1, PRPF8, RPL26L1, RWDD3, RPL36, GRSF1, TLR4, DAPL1, TRMT61B, GINS1, RUVBL2, DENND10, WDR1,
RNPEP, HMGXB4, FASTKD3, PNKP, NCAPD3, SPATA20, XAF1, ATP5MC1, XYLT2, NCLN, MTX1, MRPS14, ACY1, HYAL2, RAP1GAP, ATIC, ATOX1, TRAM2, ZNF692, LRRC20, AGA, DLGAP5, ATXN2, DDX54, MARCKSL1,
ABHD17B, ACOT9, FAT1, GIGYF2, TBC1D4, PARG, LAGE3, ANO10, DEPDC1, DDX28, NPY, HACL2, RBM14-RBM4, JPT1, SLC37A4, MRPS33, STXBP2, PYGB, ECT2, TCEAL4, CDK4, FHIP2B, LXN, FASTKD2, GCN1,
TRPC4AP, TOR1A, SLC39A6, SIRT3, EIF3B, ASPM, ORAI3, ZMPSTE24, PCNA, ASPSCR1, MRPL17, PTCD3, ZNF43, OXLD1, CCP110, RRP1B, ITGA7, CDIPT, UQCRFS1, NENF, MARCHF7, RABGGTA, CRLF3, FDXR, DPH2,
TASOR2, EIF4E, ECHS1, ZNF593, COQ2, EMC8, ATP5ME, CPNE3, TMEM106B, MTO1, TMEM186, RPS27L, NPY5R, SPINK2, CHPF2, AGMAT, PIP5K1B, GTPBP3, VMP1, ANKFY1, SDHB, NIPSNAP2, GYS1, CHMP1A, PIEZO1,
GLT8D1, TIMM23, NDUFV1, PDSS1, RPS6KC1, LAS1L, DDRGK1, LGALS3BP, CSTF1, PPP1R8, ACAA1, ARID5B, PEPD, EXO1, TMEM147, ANKRD17, HNRNPF, PREB, ORC6, SLC25A20, NOC3L, BTBD1, DEXI, SEPHS1, BLTP2,
CD99, SLIRP, CD151, CSE1L, CRTAP, TMED10, SARS2, PRPF18, ETV4, LANCL2, MRPL4, PLK1, DNAAF2, HMGCS1, SLC25A46, ODF2, GALK1, UBR7, DPM3, SRP9, BAHCC1, NIT2, PSMG1, MAP3K1, PHYH,
TNIP1, CAPN10, TMEM97, POLR1A, GTSE1, NME4, AKT1, SEMA4D, CENPE, TGFBRAP1, SRRD, MAEA, FAM174C, NDUFA10, MRPL42, XPO1, TIMM8B, MED28, LRRC47, TSPAN14, POLR3K, QTRT1, SPDL1, DTL, LTF,
CIAPIN1, ATP6V0E2, PSMD3, MAP3K4, BCKDK, RDH14, ERBB3, SMC4, PLCXD1, IPO4, STAT5A, NCSTN, TMEM94, ZNF783, NDUFAF4, ATP5F1A, TRIAP1, GOLGA7, EIF4G1, ISOC1, DUS1L, EPS15, ADAR, DPY19L1, RPL36AL,
COASY, NDUFC1, SCML2, MRPS17, RNF170, HDAC4, SLC16A6, SEC24C, TMEM248, GRWD1, CCT4, TBC1D16, PUS7, UROS, NAT10, AGBL5, PAQR4, TZMP1, IQGAP2, ACP6, NEMF, ORMDL2, INTS9, NLRP2B, GTF2H5,
HPS6, BRD3, GUF1, PUM2, DDX23
